Organism: Mus musculus
Source: Enrichr library RNAseq Automatic GEO Signatures Mouse
Set type: genes differentially expressed between conditions of a GEO RNA-seq study

Up-regulated or higher (250):
Pros1, Prickle1, Gm43540, Lin7a, Ankrd29, BC034090, Zfp455, Znf41-ps, Hps6, Fndc8, Abtb3, 4930447C04Rik, Trmt9b, Mpzl3, Pcdh10, Gm11627, Dhrs7, Brinp3, Gm43720, Zfp827, Bcap29, Ddit3, Zfp273, Gm17132, Camk2n1,
Ust, Smim30, Fads6, Hyi, Cys1, Gpr157, Ldb2, Slco1c1, Mpped2, Cx3cr1, Cpa4, Acp6, Mpp7, Glt28d2, Tagln2, Asph, Parm1, Angptl4, Cygb, Gm16510, Zfp268, Dnm3, Aqp9, Nrsn1, Mid2,
S100a10, Sack1g, Cxxc4, Zbtb46, Cln5, Glra2, Gm3558, Rgs9bp, Chst5, Rpl23a-ps3, Scn9a, Prr16, Slc8a3, Gm6166, P2ry12, Atp8b1, Ptgr2, Fhip1a, Ramacl, Xrcc4, Eif5al3-ps, Fgf18, Gm3512, Gm10033, mt-Atp8,
Ccl27al, Zdhhc14, Shroom2, Dmrt2, Crabp2, Gm13233, Cdh23, Gm3096, Nr2f2, Gm7609, Layn, Gprin3, Arhgap29, Fzd4, Tmsb10b, Or51ab3, Anxa5, Decr1, Gucy1b1, Atp1b1, Gspt2, Adcyap1, Npy1r, Vwce, As3mt,
Tspan2, Drd1, Cap2, Parp6, Fancc, Adss1, Gm9392, Mims2, Slc35f2, Mak, Nrip1, Plppr5, Gm17131, St3gal1, Mterf3, Retreg1, Gm5148, Rasgrf1, Zfp429, Elmod1, Sparcl1, Gm8159, Aph1b, Cnpy1, Hspa8,
Gnb4, Hexb, Robo1, 9330132A10Rik, C1galt1c1, B3galt2, Nmnat3, Gucy1b2, Dazl, Kctd12, Gm14411, Id2, Nkiras1, Zfp78, Klf6, Cxcl14, Il10ra, Fhod3, Gnal, S100a1, Gm10075, Zfp953, Hspa12a, Zfp738, Ppp1r1b,
Tox, Zfp488, Pgm2, Cep120, Vmn1r90, Myo1h, Kcnip2, Vav3, Spry2, Nradd, Slc22a19, Lix1, Csrnp3, GM21750, Klhl5, Dct, Pyurf, Cdh7, 5930422O12Rik, Saxo2, Cyp1b1, Hs3st4, Cntnap3, Fgfr4, Lrrtm4,
Inf2, Sertad4b, Atic, Gfra2, Fam8a1, Atxn1, Abcb10, Csf1, Acyp2, Zfp1008, Ntf3, Gm3052, Plekhg1, Ano5, Gm7658, Hcrtr2, Gm20257, Brinp1, Rorb, Rbm24, Sema3a, Plppr1, Tlr4, Sdk2, Kcna6,
Zfp965, Jazf1, Gm5796, Edar, Kitl, Kcnip1, Hlf, Cd83, Rbp1, Nrg3, Gm8199, Gm43498, Hmcn2, Plpp2, Dbpht2, Egfl6, Ptprt, Cbln2, Dab1, Pcna-ps2, RP23-62O7.9, Aifm2, Nap1l5, Trarg1, GM20678,
Trhr, Olfml2a, Nbeal2, Aqp4, Gcg, Aldh1l1, Tdo2, Syt6, Gpr85, Zfp593os, Gabrg2, Plekhf2, Kcnq5, Khdrbs3, H2-T7, Sla, Fgfr2, Gmfg, Vopp1, Ankrd37, Fgfbp3, Dclk3, Mdm4-ps, Gm14094, Hacd1

Down-regulated or lower (250):
Dcdc2a, Rbpj-ps3, Sobp, Pigq, Slit3, Abca7, Zc3h12a, Emx1, Adra2c, Plpp6, Pde11a, St6galnac5, Zcchc24, Nxph3, Vipr1, Col9a3, Kcnh2, Lpl, Olfm1, Gm11282, Timp2, Nr2f1, Chrna4, Nab2, Fgfr3,
Amz1, Gm37240, H2-Q7, Ccdc13, BC024139, Spint2, Cacng2, Lrch4, Pcdh1, Neurog1, Grm7, Ephb3, Slc66a2, BC002163, BC051142, Sox13, Nhsl3, Siah3, Parp12, Asic2, Il11ra1, Lynx1, Arb2a, Smoc1, Dkk3,
Adamts19, H3c10, Ltbp1, Tfcp2, Tshz1, Nat8l, Tmem239, Rftn2, Pde1a, Veph1, Slitrk3, Clu, Ccnd1, Neo1, Gm13835, Camk2n2, Faim2, Scube1, Crlf2, Sstr2, Ntrk2, Kcnf1, TMEM28, Mapk15, Kcnh3,
Wnt5b, Col20a1, Nedd9, Rasl11b, Ccdc80, Sh2d4b, Plch2, Slc30a3, Adra2a, Lypla2, Cbln1, Crtac1, Rasgef1b, Crabp1, Gm18180, Slc17a7, Col5a1, Coch, Gm12481, Itga3, Tjp3, Sp8, Coro2b, Ier5l, Tenm1,
Fhl3, Fblim1, Wfikkn1, Snx8, Ccdc40, Dpysl4, Galnt2, Shisa9, Sgsh, Eps8l1, Ptch2, Plcd1, Btbd17, Mtus2, Ccdc3, Ahnak2, Flnc, Gm9385, Mta3, Crlf1, Gm10073, Chsy3, Wnt7b, Pim1, Dok7,
Nfatc2, Dnase2a, Sema6a, Arhgap22, Nefl, Nefm, Plvap, Sardh, 2310022B05Rik, Cldn3, Uaca, Nalf1, Serp2, Met, Gm8203, Flrt3, Rxra, Lmx1a, Npas1, Smad6, Tdrd6, C1qtnf4, Cck, Fam167a, Syn2,
Zbtb8b, Hrh3, Sytl5, Slc15a2, Otx1, Dmrta2, Gm6170, Arc, Rspo1, Cybrd1, Six4, Fkbp10, Tmem238, GM10721, Mt1, Bmp1, Akr1b8, Sfi1, Sphkap, Tenm3, Nr4a2, Elfn2, Tmem132c, Synm, Alad,
Hs6st2, Plekhb1, Gm14292, Sncb, Nrp2, Mdfi, Rps12, Klhl35, Galnt14, Gm20683, Chst11, Tekt2, Fam117a, Cacna1g, Plxnd1, Usp2, Scly, Wrap53, Slc25a10, Cacna1i, Shisa6, Lrig1, Gm5977, Thsd7b, Gm3029,
Gm20474, Gm6548, Dnai2, Lypd6, Cmtm3, D630023F18Rik, Unc5b, Gm8116, Inha, Tcf7l1, Fzd7, Gm5320, Garem2, Adamtsl3, Kcnk12, Gm13340, Slc26a8, Cited1, Hap1, Gli1, Mafb, Nptxr, Ltbp4, Plod1, A930035D04Rik,
Gm14542, Rpl10-ps3, Kcnab1, Gpd1, Sfrp2, Mpc1-ps, Pard6b, Abcg1, H2bc12, Ifitm2, Lemd1, Pabir1, Dsp, Fbxo44, Ntng2, Podxl, Cdt1, Unc5a, Hs6st3, Hpca, Tacr3, Gm9762, Pcdha12, H2ax, Wwc1

Set: Regional Dynamics Neocortex Bbsoa GSE146595 1
Study: GSE146595
